Organism: Homo sapiens
Source: Enrichr library LINCS L1000 Chem Pert
Set type: genes differentially expressed after treatment with a drug or compound
Resource: https://clue.io/

Up-regulated or higher (54):
TERF1, KCNMA1, SQLE, RIMS2, ZNF821, TFCP2, KCNF1, CEP72, KCNQ2, MPZL1, NPAS1, SRC, FASTKD5, NRXN2, SNAPC3, HACL2, DTNA, HAVCR1, SRCAP, DNAH9, SNAP25, IPPK, RFX1, PRR16, POLR3F,
ITPR1, SLC30A10, SLC29A1, IL17RC, PIGF, SPINK2, RAB5C, PLXDC1, IDUA, NEU2, NQO2, CXCR5, NCR3, PODXL, CLCNKB, MVB12B, BRAP, HMGA2, IL6ST, PLSCR2, LPAR2, KHDRBS3, CEP104, MLNR, TDRD3,
CYP1A2, TBC1D1, CLEC16A, NRG1

Down-regulated or lower (52):
ACAA2, ACO1, ACO2, ADCY2, ADM, ASPH, BICD1, BLOC1S1, CA12, CACNB1, CASP3, CCDC25, CCDC33, CCDC40, CCDC86, CCHCR1, CD55, CD7, CDKN2A, COBLL1, DBP, DCAF8, DHRS9, DLEC1, DMP1,
DPYD, EVX1, EXTL1, FAM222B, FAM53B, FOS, GMNN, HCG4, HESX1, HMGCR, IFNA2, LSR, METRN, MTCL1, PIN1, PIP4K2B, PNLIPRP2, PSMC6, RALA, RBM15B, USP7, WDTC1, ZNF787, ZNF79, ZNHIT3,
ZNHIT6, ZSCAN2

Set: CPC012 NPC 24H-BRD-K53816294-10.0
